Set: arachidonic acid-604
Species: Homo sapiens
Database: Harmonizome dataset CMAP Signatures of Differentially Expressed Genes for Small Molecules
Set type: small molecule perturbation
Association: gene-small molecule associations by differential expression of gene following small molecule perturbation
Measurement: gene expression by microarray

Increased expression (100):
KIF2A KLK8 AQP8 TBC1D2B ARMH3 RPL10 CYP2A7 TTLL4 HSDL2 DBP GRK3 ASCL1 CYP4A11 DLG3 HMX1 ZBED1 ASIC1 TNKS VPREB3 MMP19 ZNF473 NACA CHRNA3 SUSD4 DENND3
TSR1 CNTFR DLK2 NR2F6 PAX8 BPHL TBXT SLCO3A1 PTN DPYSL3 PTGDS SUPT7L WDR48 STX12 HNF4A S100A1 PCDHB3 SUGP2 GRIN2C AKAP8L RECQL4 MAGT1 KRT13 SCLY RAB11B
MAGED2 LOC647070 HLA-G ATF6 UBE2I APBA2 SLC28A2 SH3GL3 ZNF91 IL15RA MTUS1 KHNYN ZMYM6 NPRL2 AAGAB NR4A1 RBMS2 USP34 KIAA0040 CHST8 AQP3 PPFIBP1 IGHG1 CSRP2 GLS
CYP2D6 DCN RABGGTB PAK4 RNF126 GM2A ARVCF MAST2 B4GALT4 GREB1L CAVIN1 SAPCD1 NUDT2 STARD5 KLHL28 MAML3 PEX19 SLC17A7 RRP12 CLIC4 ELF4 NCKIPSD ATXN8OS COPG2IT1 RNFT2

Decreased expression (95):
AKR1B1, ANKZF1, ARHGAP11A, BCL2L14, CA11, CA7, CAV3, CCDC71, CCK, CDH18, CDHR2, CETN1, CHKB, CHST5, CLCN2, COBL, CORO1A, CRMP1, CSAD, CXCL10, CYP1A1, DCAF4, DUSP22, EGLN3, EHMT1,
EMILIN2, ENO3, ERN2, FGF6, FGL1, GAB2, GBP2, GCKR, GJC1, GNG4, GRAMD1B, GRB7, HAND1, HHLA1, IGSF1, IL22RA1, ITIH2, JMJD4, JOSD1, KIFC3, KIR2DL5A, LIAS, LINC03124, MAP3K20, MINDY1,
MINDY3, MT3, MTARC1, MYO1E, NMNAT2, NMRK2, NRSN2, OLFML2B, OPRPN, PAFAH1B2, PF4, PIN1, PISD, PLCXD1, PLPPR1, PPP1R3C, PRPH, PSME3IP1, PTPN7, RNF208, SDC3, SLC28A1, SLC36A1, SLC37A1, SLCO2A1,
SMO, SMPD2, STAC, SUZ12P1, TENM4, TINAGL1, TNNT3, TNS2, TSHB, TSHZ2, TUT7, ULBP1, WDR19, WNT10B, WNT7A, ZBTB22, ZCCHC2, ZNF33B, ZNF35, ZNF770
